niridazole-3301
Homo sapiens, Harmonizome dataset CMAP Signatures of Differentially Expressed Genes for Small Molecules

Set type: small molecule perturbation
Association: gene-small molecule associations by differential expression of gene following small molecule perturbation
Measurement: gene expression by microarray

Increased expression (97):
ADAM11 ADGRA2 AFG2B AKAP7 ANKLE2 APBA3 APOE AQP3 ARTN BCL2L2 CA9 CD8A CDC42 CEBPD CEP43 COX6A2 CUZD1 CYP4F12 FAXDC2 FEZ2 GCNT1 GLUD2 GNL3L GOLGA8A GSAP
H3C6 HFE ID4 IL23A INPP4A KRT17 KRTAP2-4 LILRA6 LOC647070 MADCAM1 MAP4K2 MARK2 MAS1 MDM2 MED16 MFAP3L MLLT10 MMRN2 MOG MR1 MYOZ3 NDE1 NDRG2 NEAT1 NFKBIB
NOS1AP NR4A1 NUP214 OLFML2A ORAI2 PADI3 PAICS PCDHB6 PCDHGA1 PCOTH PCSK6 PEX5L PGAM2 PMCH PML PTPN22 RAB3IL1 RAD23B RAPGEF5 RB1 RHBDD3 SLC35E2A SLC66A1 SLC9A8 SRSF7
STOM SYNE3 SZT2 TAPBP TARP TIMP3 TM4SF1 TNFAIP2 TNFRSF25 TRAK1 TRIB2 UCHL1 VEGFA VIPR1 VWA5A WDFY3 WDTC1 WSCD1 YIPF4 ZFP64 ZMIZ2 ZNF235

Decreased expression (98):
ARID3A TLN1 IPPK PHLPP1 CDKN2AIP ITGA2 RAB11FIP5 ZNF747 LZTR1 DPY19L1P1 ARRB2 C1orf105 MMP2 ALPK1 RIN2 MAP6D1 MTCP1 IFT140 VGF CIDEB CA5BP1 IL4R ZNF160 LIN7B H2BC17
KCTD7 LAMA3 RAD51B SMIM14 CHST8 NT5E ODAD2 IFT22 TEP1 TRMT2B ATP8B1 GNAZ FBXW7 MFHAS1 SETD1A FLCN CLCF1 TPCN1 NEK11 AMT PDK1 STARD13 PLEKHF1 SOWAHC UBTD1
NPIPB3 SLC2A6 GINS4 LRCH1 BCL9 OR12D2 MMP15 ERCC4 ZNF611 RLN1 NPTX1 CIAO3 ERN2 BBC3 CDK18 STAB2 DIXDC1 ZNF516 SECISBP2 HMG20A IL17RA ZNF365 XRCC2 H2AC13 STX1A
B3GNT4 HPN GTF2H3 ZNF652 NUP62CL CRYBB2P1 CCZ1B TRNAU1AP RNF170 ZNF816 ZNF394 CNKSR1 AFAP1 PRRG4 C8orf44 LTC4S MINDY3 ACAD10 CAMK4 INPPL1 HNRNPA3P1 TH ANKRD2
